Organism: Mus musculus
Source: Enrichr library RNAseq Automatic GEO Signatures Mouse
Set type: genes differentially expressed between conditions of a GEO RNA-seq study

Up-regulated or higher (250):
Map1b, Ppp1r15a, H2-K1, Snx5, Sp100, Mafk, Mcm6, Prrx1, Gtpbp4, Ccnt1, Rbms2, Zeb2, Apol6, Zfp655, Zbp1, Dtx3l, Phf11d, Eea1, Parp11, Trim12c, Wdr43, Ubr4, Tgtp2, Trim25, Erap1,
Stat2, Sp110, Nampt, Slc25a37, Trip12, Nbas, Ndrg1, Ghitm, B2m, Lrrfip1, Herc6, Sik3, Slfn3, Trim56, Tmem72, Oasl2, Cep170, Ifi44, Tra2a, Macir, Filip1l, Lgals8, Hspa9, Gm7609, Scarb2,
Jun, Litaf, Tlk2, Pnpt1, Rpl4, Iigp1c, Psmb8, Usp25, Sp140l2, Klf6, Hsp90ab1, Ywhaz, Hspd1, Xrn1, Nub1, Tor1aip1, Itpr2, H2-Q4, Irs1, AI607873, Csprs, Tap2, Ifi204, Grn, Ppm1k,
Sars1, Rigi, Csf1, Xrn2, Tapbp, Sdad1, Ly6a, Ubc, Eif2s2, Lin7c, Ankfy1, Tcirg1, Slfn2, N4bp1, Npm1, Azi2, Zbtb38, 9930111J21Rik1, Ddx24, Setdb2, Trim30a, Mybbp1a, Tasor2, Sp140, Wdfy1,
Oas1a, Elmod2, Ugcg, Gbp9, Rsad2, Fxr1, Lats2, Ifit1, Taf15, Cmtr1, Bst2, H2-T24, Rnf114, Slfn9, Nmi, Tlr3, Iigp1, Ogfr, Helz2, F830016B08Rik, Nedd4l, Sdc3, Ifi203, Gvin2, Ubb,
Tor3a, Chmp4b, Hspa8, Rpl6, Zcchc2, Irf9, Stk40, Dcp2, Nlrc5, Gm15459, Xdh, Ifi208, Serpinb6b, Sh3glb1, Creb5, Rtp4, H2-T22, Gm6548, Dnttip2, Cd47, Parp9, Dhx58, Ube2l6, Fgfr1, Ccnl2,
Ifi35, Samhd1, Smcr8, Rbms1, Ifi211, Gtpbp2, Parp12, Arhgef2, Tap1, Hnrnph2, Trim30d, Slfn8, Dync1h1, Isg15, Psme1, Tbrg1, AC125149.3, Lgals3bp, Samd4, Ankrd1, Anxa3, Tut7, Apol7a, Fndc3a, Kitl,
GM10800, Fosl1, Nt5c3, Gvin4, Aida, mt-Co1, Ascc3, Cflar, Pa2g4, Pnp, Tor1aip2, Parp10, Trafd1, Mlkl, Rars1, Hsph1, Rnf213, Slfn5, Parp14, Daxx, Ifitm3, 9930111J21Rik2, Ifit2, Znfx1, Tdrd7,
Capza2, Irgm1, Zc3hav1, Gadd45a, Mx1, Ltbp1, Gbp7, Trim26, Aftph, Mitd1, Eif3c, Cdk14, Trim21, Laptm4a, Marchf5, Msn, Etnk1, Samd9l, Abl2, Zfr, Dnaja1, Plac8, Xaf1, Ywhag, Adar,
Ifih1, Stat1, Ifit3, Washc4, Ehd4, Lgals9, Ifi202b, Myc, Hsp90aa1, Mndal, Casp4, Pml, Clic4, Ly6e, Eif2ak2, Cnbp, Cttnbp2nl, Rsrp1, Tmem184b, Shisa5, Pax5, Hnrnpk, C2, Hmga2, Etf1

Down-regulated or lower (250):
Nmt2, Uhrf1, Syne2, Spc25, Tpx2, Nin, Ahnak, Herc2, Polr2a, Setx, Prelp, Arhgap21, Vcp, Ccdc88a, Hspa5, Crot, Pcnt, Mki67, Asap1, Taok2, Ppl, Calr, Hjurp, Fgf7, Tns1,
Racgap1, Mad2l1, Tcf7l1, Nfic, Mtmr4, Cep250, Arhgap35, Nacc2, Nrp2, Hnrnpdl, Pdcl, Nedd9, Ndc80, Bub1, Zcchc24, Psip1, Cdkn2c, Vangl1, Plk1, Rassf3, Chd9, Kmt2c, Fzd4, Srsf3, Mt1,
Nr2f2, Plec, GM9864, Irs2, Pip5k1c, Lss, H1f0, Kif20b, Stard7, Gpsm2, Iqgap1, Depdc5, mt-Nd4l, Incenp, Specc1l, Hsp90b1, Rnf168, Ctdsp2, mt-Nd4, Ccna2, Prkar2b, Knstrn, Ncapd2, Noct, Top2a,
Slc5a3, Gm14391, Cpt1a, Ckap2l, Sorbs1, Brca2, Brca1, Adamts5, mt-Atp6, Ddx6, Gm904, Scd2, Rpa1, Hspg2, Sec14l1, Cdca2, Bace1, Sema3a, Pmp22, Eeig2, Ints3, Utp14b, Gm28438, Hmmr, Kif20a,
Bptf, Myo10, Plxnd1, Dlg5, Tnrc6b, Hnrnph1, Pik3r1, Adgre5, Ddx17, Smtn, Msh6, Elovl6, Col6a3, Mphosph9, Myo1e, Stard9, Mindy2, Lpgat1, Idi1, Scd1, Net1, Mgat5, mt-Nd1, Nptxr, Ralbp1,
Ripor1, Hmgcs1, Adam10, Sin3a, Parpbp, Ccnb1, Gnl3l, Lbh, Mt2, Hltf, mt-Nd5, Ncaph, Clspn, Cdc5l, Mlec, E2f8, Pik3r2, Tmpo, Pdgfra, Lifr, Lpin1, mt-Cytb, Etv1, Abca1, Ttc3,
Acaca, Ckap2, Zfp106, Gja1, Ehd2, Spcs3, Midn, Numa1, Gas1, Nuak1, Bub1b, Lars2, Angptl4, Hoxa9, Lrrcc1, Kif13a, Fasn, Cip2a, Dbf4, mt-Nd6, Akap12, Cdc25b, Cemip2, Epb41, Dag1,
Macf1, Jade2, Rrm2, Slc38a6, Slc38a2, Ppp2r5d, Cenpf, Ing1, Ankrd28, Limk1, Abr, Zmiz1, Creb3l2, Ect2, Sned1, Ddx3x, Nusap1, Atp2b1, Kif11, Nav1, Pde4dip, Rad50, Ncapg, G2e3, Lrp8,
Sgo2a, Chd4, Phtf1, Emilin1, Tns2, Tubb4b, Kif23, Dlgap5, Cyp51, Huwe1, Smc3, Golgb1, Kif14, Sqle, Top2b, Kif2c, Tubb5, Anln, Lmnb1, Ski, Knl1, Cbx5, Trib2, mt-Nd2, Msmo1,
Gnptab, Aspm, Zfp862-ps, Hmgb2, Arhgap18, Insig1, Smchd1, Man1a2, Anp32e, Acly, Gas2l3, Chst1, Prr12, Cit, Kif22, Tshz1, Bcl9l, Plin4, Idh1, Tnrc18, mt-Co3, Slc6a6, Map1a, Rbl2, Mis18bp1

Gene list: Cellular Landscape Virus-Host Interactions GSE81017 1
Study: GSE81017
